# Phenytoin (sodium)_RKO

Organism: Homo sapiens
Source: Harmonizome dataset Tahoe Therapeutics Tahoe 100M Perturbation Atlas
Set type: drug perturbation
Association: gene-drug perturbation associations by differential expression of gene following drug perturbation
Measurement: gene expression by RNA-seq

Phenytoin (sodium) perturbation in RKO cell line (Tahoe Therapeutics)

Increased expression (100):
- ITGB1 (integrin subunit beta 1)
- HSPA5 (heat shock protein family A (Hsp70) member 5)
- LOC112694756 (uncharaterized LOC112694756)
- IGF2BP2 (insulin like growth factor 2 mRNA binding protein 2)
- EEF2 (eukaryotic translation elongation factor 2)
- EEF1A1 (eukaryotic translation elongation factor 1 alpha 1)
- RPL3 (ribosomal protein L3)
- PTK2 (protein tyrosine kinase 2)
- FLNA (filamin A)
- AHNAK (AHNAK nucleoprotein)
- UBR5 (ubiquitin protein ligase E3 component n-recognin 5)
- ELL2 (elongation factor for RNA polymerase II 2)
- TXNRD1 (thioredoxin reductase 1)
- NAV2 (neuron navigator 2)
- AGO2 (argonaute RISC catalytic component 2)
- AGAP1 (ArfGAP with GTPase domain, ankyrin repeat and PH domain 1)
- KDM6A (lysine demethylase 6A)
- DYNC1H1 (dynein cytoplasmic 1 heavy chain 1)
- USP3 (ubiquitin specific peptidase 3)
- ABL2 (ABL proto-oncogene 2, non-receptor tyrosine kinase)
- HSPA8 (heat shock protein family A (Hsp70) member 8)
- POLR2A (RNA polymerase II subunit A)
- LRMDA (leucine rich melanocyte differentiation associated)
- TSC22D2 (TSC22 domain family member 2)
- MAPK8 (mitogen-activated protein kinase 8)
- SPTAN1 (spectrin alpha, non-erythrocytic 1)
- UPP1 (uridine phosphorylase 1)
- NCKAP1 (NCK associated protein 1)
- EXT1 (exostosin glycosyltransferase 1)
- CCNY (cyclin Y)
- CAMTA1 (calmodulin binding transcription activator 1)
- UBR4 (ubiquitin protein ligase E3 component n-recognin 4)
- NBAS (NBAS subunit of NRZ tethering complex)
- EWSR1 (EWS RNA binding protein 1)
- KDM3A (lysine demethylase 3A)
- ACTN1 (actinin alpha 1)
- CALU (calumenin)
- SETX (senataxin)
- MYH9 (myosin heavy chain 9)
- ETS1 (ETS proto-oncogene 1, transcription factor)
- ADAM17 (ADAM metallopeptidase domain 17)
- DYRK1A (dual specificity tyrosine phosphorylation regulated kinase 1A)
- SRRM2 (serine/arginine repetitive matrix 2)
- ZNF207 (zinc finger protein 207)
- SNX9 (sorting nexin 9)
- FNDC3B (fibronectin type III domain containing 3B)
- TFRC (transferrin receptor)
- CNOT4 (CCR4-NOT transcription complex subunit 4)
- ANXA5 (annexin A5)
- COG5 (component of oligomeric golgi complex 5)
- FAM91A1 (family with sequence similarity 91 member A1)
- MTMR3 (myotubularin related protein 3)
- OSBPL9 (oxysterol binding protein like 9)
- RBM39 (RNA binding motif protein 39)
- SPTLC1 (serine palmitoyltransferase long chain base subunit 1)
- MKLN1 (muskelin 1)
- PPP2R2A (protein phosphatase 2 regulatory subunit Balpha)
- CRIM1 (cysteine rich transmembrane BMP regulator 1)
- ASAP1 (ArfGAP with SH3 domain, ankyrin repeat and PH domain 1)
- SEC24D (SEC24 homolog D, COPII component)
- CAPRIN2 (caprin family member 2)
- KDM5C (lysine demethylase 5C)
- LRCH1 (leucine rich repeats and calponin homology domain containing 1)
- DIP2C (DIP2 acetate--CoA ligase C (putative))
- PACSIN2 (protein kinase C and casein kinase substrate in neurons 2)
- PRRC2B (proline rich coiled-coil 2B)
- MDM2 (MDM2 proto-oncogene)
- PICALM (phosphatidylinositol binding clathrin assembly protein)
- PRKRIP1 (PRKR interacting protein 1)
- RLF (RLF zinc finger)
- UBC (ubiquitin C)
- GBE1 (1,4-alpha-glucan branching enzyme 1)
- NAMPT (nicotinamide phosphoribosyltransferase)
- GPCPD1 (glycerophosphocholine phosphodiesterase 1)
- SBF2 (SET binding factor 2)
- YWHAZ (tyrosine 3-monooxygenase/tryptophan 5-monooxygenase activation protein zeta)
- HM13 (histocompatibility minor 13)
- SURF4 (surfeit 4)
- BTBD9 (BTB domain containing 9)
- MCL1 (MCL1 apoptosis regulator, BCL2 family member)
- USP6NL (USP6 N-terminal like)
- PSME4 (proteasome activator subunit 4)
- EIF4H (eukaryotic translation initiation factor 4H)
- AFF4 (ALF transcription elongation factor 4)
- KLC1 (kinesin light chain 1)
- YEATS2 (YEATS domain containing 2)
- TNKS (tankyrase)
- PTPN11 (protein tyrosine phosphatase non-receptor type 11)
- DENND5A (DENN domain containing 5A)
- CDC73 (cell division cycle 73)
- UBE2D3 (ubiquitin conjugating enzyme E2 D3)
- TNFRSF10B (TNF receptor superfamily member 10b)
- PSMD14 (proteasome 26S subunit, non-ATPase 14)
- PRELID2 (PRELI domain containing 2)
- PSMD2 (proteasome 26S subunit ubiquitin receptor, non-ATPase 2)
- ZFAND6 (zinc finger AN1-type containing 6)
- MARCHF6 (membrane associated ring-CH-type finger 6)
- DIDO1 (death inducer-obliterator 1)
- CCDC50 (coiled-coil domain containing 50)
- CREB5 (cAMP responsive element binding protein 5)

Decreased expression (100):
- MT2A (metallothionein 2A)
- DLC1 (DLC1 Rho GTPase activating protein)
- RPL35A (ribosomal protein L35a)
- FRMD6 (FERM domain containing 6)
- SEMA3A (semaphorin 3A)
- RPS6 (ribosomal protein S6)
- ZNF438 (zinc finger protein 438)
- TMSB10 (thymosin beta 10)
- HMGA2 (high mobility group AT-hook 2)
- FTL (ferritin light chain)
- RBPJ (recombination signal binding protein for immunoglobulin kappa J region)
- RPS3 (ribosomal protein S3)
- RPS12 (ribosomal protein S12)
- PTMA (prothymosin alpha)
- RPS19 (ribosomal protein S19)
- NAP1L1 (nucleosome assembly protein 1 like 1)
- TTR (transthyretin)
- PFN1 (profilin 1)
- PABPC1 (poly(A) binding protein cytoplasmic 1)
- SMURF2 (SMAD specific E3 ubiquitin protein ligase 2)
- HDAC9 (histone deacetylase 9)
- IFI16 (interferon gamma inducible protein 16)
- CALD1 (caldesmon 1)
- RPS8 (ribosomal protein S8)
- RPL12 (ribosomal protein L12)
- RPLP1 (ribosomal protein lateral stalk subunit P1)
- NAV3 (neuron navigator 3)
- RPL9 (ribosomal protein L9)
- RPL23 (ribosomal protein L23)
- RPL34 (ribosomal protein L34)
- EIF4G3 (eukaryotic translation initiation factor 4 gamma 3)
- GNAS (GNAS complex locus)
- RBM25 (RNA binding motif protein 25)
- NABP1 (nucleic acid binding protein 1)
- UQCRB (ubiquinol-cytochrome c reductase binding protein)
- RPL5 (ribosomal protein L5)
- SP100 (SP100 nuclear body protein)
- RPL13A (ribosomal protein L13a)
- RPL35 (ribosomal protein L35)
- PGK1 (phosphoglycerate kinase 1)
- RPL19 (ribosomal protein L19)
- MTDH (metadherin)
- RPL37A (ribosomal protein L37a)
- HMGA1 (high mobility group AT-hook 1)
- HSP90AA1 (heat shock protein 90 alpha family class A member 1)
- ANTXR2 (ANTXR cell adhesion molecule 2)
- RPS27 (ribosomal protein S27)
- EIF5B (eukaryotic translation initiation factor 5B)
- RPL31 (ribosomal protein L31)
- ENO2 (enolase 2)
- KTN1 (kinectin 1)
- RAD51B (RAD51 paralog B)
- RPL18 (ribosomal protein L18)
- SUPT3H (SPT3 homolog, SAGA and STAGA complex component)
- S100A9 (S100 calcium binding protein A9)
- MTHFD1L (methylenetetrahydrofolate dehydrogenase (NADP+ dependent) 1 like)
- RACK1 (receptor for activated C kinase 1)
- ASPH (aspartate beta-hydroxylase)
- RPS27A (ribosomal protein S27a)
- TCF12 (transcription factor 12)
- KRR1 (KRR1 small subunit processome component)
- RPLP2 (ribosomal protein lateral stalk subunit P2)
- RPL36 (ribosomal protein L36)
- ZBTB20 (zinc finger and BTB domain containing 20)
- ALCAM (activated leukocyte cell adhesion molecule)
- RPS21 (ribosomal protein S21)
- RPS13 (ribosomal protein S13)
- RPL26 (ribosomal protein L26)
- TRIO (trio Rho guanine nucleotide exchange factor)
- PHF14 (PHD finger protein 14)
- ZFP36L1 (ZFP36 like 1 zinc finger CCCH-type)
- LAMB3 (laminin subunit beta 3)
- RPL11 (ribosomal protein L11)
- MCTP1 (multiple C2 and transmembrane domain containing 1)
- SET (SET nuclear proto-oncogene)
- EIF2AK2 (eukaryotic translation initiation factor 2 alpha kinase 2)
- ZSWIM6 (zinc finger SWIM-type containing 6)
- BNC2 (basonuclin zinc finger protein 2)
- RPL30 (ribosomal protein L30)
- ANKRD17 (ankyrin repeat domain 17)
- RPL7A (ribosomal protein L7a)
- ACTG1 (actin gamma 1)
- RPL28 (ribosomal protein L28)
- MYL12A (myosin light chain 12A)
- HERC4 (HECT and RLD domain containing E3 ubiquitin protein ligase 4)
- YBX3 (Y-box binding protein 3)
- TPT1 (tumor protein, translationally-controlled 1)
- BPTF (bromodomain PHD finger transcription factor)
- ATF4 (activating transcription factor 4)
- RPL32 (ribosomal protein L32)
- B2M (beta-2-microglobulin)
- GNB1 (G protein subunit beta 1)
- RPS29 (ribosomal protein S29)
- ARHGEF28 (Rho guanine nucleotide exchange factor 28)
- CSNK1A1 (casein kinase 1 alpha 1)
- PRPF40A (pre-mRNA processing factor 40A)
- RPS17 (ribosomal protein S17)
- PARP14 (poly(ADP-ribose) polymerase family member 14)
- EIF1 (eukaryotic translation initiation factor 1)
- TPM4 (tropomyosin 4)
